# DUSP1

Organism: Homo sapiens
Source: CM4AI KOLF21J CRISPRi Gene Perturbation Atlas, Harmonizome

Up-regulated genes (213):
ABCA13, ACCSL, ACE2, ACVRL1, AK1, ALDOB, ALG10, ALG1L2, APBA1, APOC2, APOL6, AQP7, ARL13A, ARMC1, ASB5, BPIFC, C1orf87, C3AR1, C4orf46, C6orf52, C8orf48, CA9, CAPN1, CCDC194, CCDC195,
CCDC34, CCDC9B, CCL22, CCN3, CD24, CD300LF, CD3E, CDCA2, CDHR4, CDKN2C, CFAP95, CHRNB2, CHRNB3, CIMIP1, COLEC10, CPLX1, CTBP1, CTH, CXCR6, CYP26A1, CYP3A4, DACH2, DAPL1, DAPP1, DGUOK,
DIO3, DIPK2B, DNASE1L3, DRD3, EAF1, ELOC, ELOVL6, EPX, ESPNL, EXO5, EZH2, F2, FAM131C, FAM86B2, FNDC8, FOSB, FOXF1, GALNT15, GALNT5, GBP4, GCNT1, GFRAL, GGA2, GIPC3, GJA9,
GOLGA6C, GOLGA6L4, GOLGA8T, GPRIN1, GSTA1, GSTA2, H3C14, HBA1, HCRTR2, HDDC2, HLX, HMGCS2, HRCT1, HSPH1, HTD2, IGF1, IL1A, IL5RA, IL9R, INTS13, ISM2, ISX, ITIH6, ITPKA, IZUMO4,
JAML, KCNA6, KCNJ15, KCNK4, KCNS1, KDELR3, KLF9, KLLN, KRT15, KRTAP4-1, LGALS12, LRG1, LRRC73, MAGEB3, MAGED4, MCF2L2, MCHR1, MCIDAS, MEFV, MINDY4B, MISP, MMAB, MPP4, MYH6, NACA2,
NCBP2L, NIM1K, NOD1, NUP58, OLFM4, OR2B6, OR51B5, OR6B1, OR9Q1, OSTN, P2RY13, PCDHGB2, PGRMC2, PHF24, PHLDA2, PINX1, PLEKHS1, POLR1G, POU3F3, PPID, PPP2R3A, PROZ, PRR23A, PRRT1B, PTGER2,
PTH1R, RDH8, RESP18, RFPL1, RGS18, RIIAD1, RLBP1, RPL35, RTN4RL1, RXFP1, SCRT2, SDS, SEC14L6, SERPINB5, SERTM2, SFTPC, SHFL, SLC25A41, SLC2A1, SLC31A2, SLC39A2, SLC39A5, SLCO2B1, SNTN, SPATA32,
SPATA46, SPINK6, SSRP1, SST, SSTR3, STARD6, STC1, TACSTD2, TAL2, TAS2R3, TATDN2, TCP11, TEX50, TF, TFAP2D, THEM5, TLX3, TMCC3, TMCO1, TMEM263, TMEM40, TMPRSS6, TNFRSF14, TNFRSF19, TNIP3,
TREH, TRH, TRIM60, TRPC5OS, TSPAN1, TTLL9, TUBB8, TYR, UGT2A1, VSX1, WDR83OS, ZFR, ZNF726
